PRKD1
Homo sapiens, Harmonizome dataset LINCS L1000 CMAP CRISPR Knockout Consensus Signatures

protein kinase D1. PRKD1 is a serine/threonine kinase that regulates a variety of cellular functions, including membrane receptor signaling, transport at the Golgi, protection from oxidative stress at the mitochondria, gene transcription, and regulation of cell shape, motility, and adhesion (summary by Eiseler et al., 2009 [PubMed 19329994]).[supplied by OMIM, Nov 2010] (NCBI Entrez Gene Database, 5587)

Link: https://ncbi.nlm.nih.gov/gene/5587
Set type: gene perturbation
Association: gene-gene associations by differential expression of gene A following perturbation of gene B
Measurement: gene expression by L1000 assay

Increased expression (250):
AKR1C2, DHRS2, TXNDC9, AKR1C1, OXTR, KANK1, FABP4, PLA2G2A, GNAS, A2M, TFPI, ARG2, NIBAN1, FGF13, USP6NL, SEMA5A, DNAJB6, PHACTR2, MNAT1, TGFBR3, CLEC2B, STK10, LSM5, TMED5, ADGRL2,
NOTCH2NLA, NOTCH2, EGFL6, TSPYL5, CYP4B1, TRIM22, C3, MPPED2, MPZL2, SCGB1A1, MT1M, BTG2, ABCA8, CD163, KIF1A, VSIG4, GPATCH8, SYNM, CFB, SORBS1, ROBO1, CALCA, ID1, CDH2, SLC38A1,
PLAT, SEMA3C, MERTK, TGM2, DPYSL3, HP, AKR1C3, CD320, TLR4, COMT, SERPINA3, HOMER1, GPX2, PHLPP1, CCL20, CYB5R1, C1QB, LOC105375355, TM4SF1, CLGN, ABCA1, HSPA1A, CLIC5, KRT13, SERPINF1,
SLC19A2, CFH, PCP4, LYPD1, CD55, HMGCS1, MET, TIMP1, SAA4, LUM, FMO2, ATP1A2, CCDC86, RPS6KA3, CDO1, AQP3, MS4A4A, GNG11, AQP1, FZD6, EHD3, HSPB8, GIMAP6, SFTPB, ADIRF,
MATN2, BAG2, FRY, ACSL1, SASH1, TNFRSF21, MAOA, CADM1, LMO3, PLTP, APOL1, MYC, ELK3, NKX2-1, FUT8, UPK1A, MDM2, S100A11, SOX11, IL6, FN1, DCN, FILIP1L, ITM2A, ADGRF5,
ANKRD10, AHR, EMP1, DYNLL1, TIMP4, RELN, TMEM100, GAREM1, TENT5A, RGL1, SPINK1, DRAM1, ALOX5, TRIO, ARHGEF3, BCAS1, ATP6V0E2, NR3C1, CTNND2, ELOVL2, PLS3, DCHS1, PCDH17, ANOS1, PTN,
B4GALT5, S100A2, SERPINA7, ABHD3, PGC, UNC50, SERPIND1, MAP3K8, PHLDA3, MAF, FBXL7, SLC39A6, MEOX2, CNTN1, PRKD3, LRP1, ADH1B, TCTA, MPDZ, SPRY1, GOLGA8A, HSPA2, FBLN5, PRRC2C, KCNB1,
EOGT, REV3L, RIPOR2, APLP2, SYNE1, ANKRD28, ISG20, PLEKHB1, PDE3B, CELF2, PPP1R3C, MAP4K3, CPD, SPTBN1, TUBB2B, MGAT2, C1orf56, DDIT3, GPR87, SLC35E3, PFDN4, IGF2BP3, GADD45A, TRIM36, PEG3,
KIF3C, STX4, VAMP5, CCN3, MYH11, BCAT1, THBD, BEX1, TNFRSF10B, SCRG1, TAC1, FGL1, IL33, ITIH3, UXS1, TMEM255A, EIF5, CRTAC1, MAP3K7CL, SFTPD, CCL2, ADGRL3, CEMIP, PTPRE, SECISBP2L,
SLC38A6, TP63, SCUBE2, UPK1B, FAXDC2, TNNC1, RARRES2, UCHL1, GPC3, G3BP1, RAB5IF, ADAMTSL3, KTN1, SLC30A1, SNX10, IGF1, SMG8, MARCHF3, OGN, DHCR24, LAMA4, S100A4, IRS2, EPN2, CYP1B1

Decreased expression (250):
NUSAP1, SCGB1D2, H1-0, COG2, SLC3A1, SCGB2A1, EFHD1, HPRT1, PROM1, CA2, NLRP2, NPR3, ASS1, S100A7, LTF, LY75, CRIP1, FXYD2, BPHL, PUF60, HOXC6, HMGB2, APOBEC3B, LGALS2, CDC20,
CAMK2N1, IGFBP2, SLC25A6, EEF1D, MDK, OXA1L, NVL, SLC39A4, SOX9, SCGB2A2, GALNT6, EEF1A2, MMP12, HILPDA, MMP11, CHGB, CHKB, SLC5A6, MARCKSL1, INHBA, RAB25, HSD11B2, JUND, NQO2, EPCAM,
IDH2, FST, NTS, H1-10, IVNS1ABP, NOP53, AKR7A3, TMPRSS4, RAB40B, SPINT2, DNAJC15, AOC1, MTARC2, IER2, DCXR, IGFBP5, G0S2, THY1, CLDN7, CCNB1IP1, KRT19, SREBF1, GNA11, ATG3, DDX10,
VEGFA, HSD17B8, ACO2, ENPP2, PRPF4, GBA3, ADM, SNHG32, IL2RG, LMNB1, SH3YL1, DKK1, TBC1D31, GRB7, ACE2, CA12, CCDC85B, ECI2, ABHD10, HOXB7, EIF3H, TADA2A, TPM4, ZBTB18, TST,
SNAP25, SMARCD2, TMC5, CLEC11A, NEK2, LEFTY1, DHTKD1, HTATIP2, UBE2C, F2R, CUTA, ETFB, MTA1, GREM1, EREG, BBOX1, UFM1, HLTF, IMPA2, AP1M2, RNF5, TMEM38B, EIF2S3, ASMTL, IMPDH2,
SMCO4, EPB41L4B, PADI2, SCNN1A, CPSF1, CRISP3, DMTF1, COL10A1, SIRT3, CLNS1A, EMD, PDZK1, MMP1, LIG1, PRSS21, MYRF, GOLM1, CENPF, SCO2, HTRA1, SPINK2, INHBB, CEP57, ATF4, SMYD3,
MIPEP, CLC, KRT8, FAM120A, BIRC5, DGAT1, GNG4, GRAMD4, DNAJC22, PBLD, RFC2, TUBB2A, KLK10, GATM, COL6A1, CDH1, FUS, SIGIRR, PTPN3, CYP27B1, TFF1, PPDPF, GPX4, PRSS3, BIRC3,
RNF167, RRS1, LIMA1, UTP14A, CHMP4A, DEGS1, CEACAM5, GPI, CCL17, PLAAT3, FNBP1, RNASEH2A, KLK5, COL6A2, LY6E, NCBP2, BAX, PDP1, COMP, NPM3, UBE2G2, ATP6V0D1, ACTA2, PLIN3, MLPH,
CYC1, HOXB2, POLR1E, APEX1, GALC, EIF3L, MCAM, CST7, SLC67A1, HLA-DOB, ANP32B, OGDHL, IFI30, RETN, HAUS4, C1orf115, EIF4B, MRPL57, HDHD5, GTF2H4, OLFM4, WFDC1, GALNT12, ADA, EIF4EBP1,
HSPD1, GJA1, FTO, CD3E, LDLRAP1, ATF3, ASB13, GTPBP1, CBX7, FCN1, GRB14, UBE2J1, GTPBP8, RAB20, PLAU, ARFGAP3, PEX6, PLK1, ERP29, CRYL1, SI, ITFG1, NPY, MAGEB2, CLMN
